Organism: Homo sapiens
Source: Enrichr library LINCS L1000 Chem Pert
Set type: genes differentially expressed after treatment with a drug or compound
Resource: https://clue.io/

Up-regulated or higher (56):
AHNAK AKT3 ALOX5AP AP3S2 ARMH3 ASXL2 ATOX1 AZGP1P1 BGN BNIP3L CACNB1 CAPZA2 CBX8 CD84 CD86 CDC40 CDHR1 CHMP6 CLCA2 CLSPN CRNN CROCC CYP2R1 DEPDC5 DNAI2
DNASE1L1 DSG2 EBAG9 EFCAB11 EIF4E2 EPAS1 ESS2 ETHE1 GAS2 GLI2 GLUD2 GP2 GYG2 GYS1 HEBP1 HLF HLTF HNRNPH2 HOXA11 HSD17B12 HSF1 JPT2 LST1 LYRM1 MACROH2A1
PMM2 SH3BP5 STX4 SZRD1 XRCC4 ZNF862

Down-regulated or lower (38):
- PDE4DIP (phosphodiesterase 4D interacting protein)
- LILRB3 (leukocyte immunoglobulin like receptor B3)
- OXA1L (OXA1L mitochondrial inner membrane insertase)
- PHC1 (polyhomeotic homolog 1)
- AGPAT5 (1-acylglycerol-3-phosphate O-acyltransferase 5)
- GFAP (glial fibrillary acidic protein)
- ZSCAN16 (zinc finger and SCAN domain containing 16)
- NUDT21 (nudix hydrolase 21)
- RASGRP2 (RAS guanyl releasing protein 2)
- DIMT1 (DIM1 rRNA methyltransferase and ribosome maturation factor)
- ZZEF1 (zinc finger ZZ-type and EF-hand domain containing 1)
- NRP1 (neuropilin 1)
- ANXA11 (annexin A11)
- ANAPC5 (anaphase promoting complex subunit 5)
- ZYX (zyxin)
- CAB39 (calcium binding protein 39)
- HAX1 (HCLS1 associated protein X-1)
- NOS2 (nitric oxide synthase 2)
- TCP1 (t-complex 1)
- ZSCAN12 (zinc finger and SCAN domain containing 12)
- ADAMTS7 (ADAM metallopeptidase with thrombospondin type 1 motif 7)
- KLK13 (kallikrein related peptidase 13)
- ASAP2 (ArfGAP with SH3 domain, ankyrin repeat and PH domain 2)
- NPR2 (natriuretic peptide receptor 2)
- ATP5PF (ATP synthase peripheral stalk subunit F6)
- ASS1 (argininosuccinate synthase 1)
- COCH (cochlin)
- KRTAP9-9 (keratin associated protein 9-9)
- NOX4 (NADPH oxidase 4)
- CYP2A7P1 (cytochrome P450 family 2 subfamily A member 7 pseudogene 1)
- RELB (RELB proto-oncogene, NF-kB subunit)
- ECPAS (Ecm29 proteasome adaptor and scaffold)
- HBB (hemoglobin subunit beta)
- CALU (calumenin)
- NRG1 (neuregulin 1)
- NPM1 (nucleophosmin 1)
- EID1 (EP300 interacting inhibitor of differentiation 1)
- IGFALS (insulin like growth factor binding protein acid labile subunit)

Gene list: CPC014 PHH 24H-s1527-10.0
